# Danegaptide

Organism: Homo sapiens
Source: Enrichr library LINCS L1000 Chem Pert Consensus Sigs
Set type: genes differentially expressed after treatment with a drug or compound
Resource: https://maayanlab.cloud/sigcom-lincs/#/Download

Up-regulated or higher (245):
BAALC, ESR1, WIF1, MRPL13, TSPAN7, MMP10, CDK1, POLB, TCEAL9, MED21, RPRD1A, TMEM47, LIPT1, IL17RB, ARHGDIB, CHMP2B, GJA1, HAT1, CASP1, ZCCHC10, GSTA4, PLAT, RMND1, GALNT6, SLC1A1,
CA2, BBOX1, TPBG, MEF2C, BCL2A1, SKP1, FABP1, PDE4B, NAT2, NRCAM, TMEM176B, PKP2, PNP, RIDA, ISG20, PPP2R3C, ENC1, FEZ1, IER3IP1, ACKR3, NEBL, CASP7, PDZK1, PEX2, CREM,
HPGD, MAGOH, SELL, CXADR, TPM4, CLCA1, CD48, TRAF4, PNO1, TSPAN6, GTPBP8, SLC35A5, SULT1B1, SAR1B, EGR3, NAP1L3, PNMA2, RCN2, CFI, LAMP5, NXT2, NSG1, MRPL15, RPA3, B3GALNT1,
DDAH2, PLAC8, IL15, TXNDC9, GMFG, CLIC5, ID4, CIAO3, CGRRF1, CYB5R4, EVI2A, CD53, RBP1, ANXA6, CAMP, SAMSN1, PLP1, MLLT11, CCL4, OLFM4, IMPA1, CD320, PLGRKT, HTRA1, LGALS1,
BDH2, PRKACB, UGT2B28, IFRD2, TFF1, RCAN2, AOC1, MRPL39, KLK6, WASHC3, PCK1, ATG5, PCSK1N, MDK, GGH, ADH5, APOC1, S100A9, LYPLA1, ABCG2, RAB8B, CDC20, CXCL14, COMMD10, EMP1,
PLEKHF2, CLIC1, TOX, HSPA13, DOK5, CEACAM7, SPON1, POLE2, ADIRF, REEP5, DHRS9, SCGB1D2, FKBP1B, COMMD8, SELENOT, FAR2, ZNF423, BAMBI, S100P, MREG, HIGD1A, GEMIN2, GABARAPL2, CD69, ID3,
AKAP12, TEFM, ZNF32, PSMD10, LY96, C1D, HMGCS2, S100A8, ARPP19, CDKN3, FAM107A, UCHL1, TMEM126B, VSNL1, NAT1, ACTR10, GPA33, THBS1, PSME1, HOPX, STMN2, NSL1, TMEM14A, BCL10, CDC42,
CD200, PPID, CCK, IRF1, MAT2B, ACAT2, PDGFRA, SNAP25, SRPX2, RGS4, LPL, LIPA, MAP2K6, RASGRP1, GPM6B, CMC2, SCG5, IFI35, SLC4A4, BTG3, PXMP2, CHI3L1, THAP1, LDB2, MARCKSL1,
APOC2, MUC16, PLPBP, EGR2, S100A4, PEA15, SRGN, ST6GALNAC2, ZG16, SCGB2A2, PSMA3, CRABP1, RHOC, COPS4, PSD3, CD83, FAM171A1, BHLHE41, ACOT9, MT1F, TRAPPC3, ATF3, NRGN, CLEC2B, CD52,
SH3BGRL, RNASE1, IDI1, MRPL22, TMEM100, STEAP1, SST, GMFB, PRKCQ, CRYZ, DCTPP1, CXCL8, ENPP4, PTGER4, PRR5L, CXCL12, ICAM2, AGA, NMI, LTF

Down-regulated or lower (244):
ABCA1, ABCC10, ABCC5, ACADVL, ACSL1, ACTN1, ACTN4, ADAM10, ADARB1, ADCY1, ADIPOR2, AFF1, AKR1C1, AKR1C2, AKT1, ALDH1A1, ALDH8A1, AMPD3, ANKS1A, AP3D1, APLP2, AQP3, ARID1A, ASNS, ATP11B,
ATP2A2, ATP6V0E2, ATXN7, BAHCC1, BRD1, BTAF1, BTBD3, CADM1, CARMIL1, CCNL2, CD151, CDIPT, CDK19, CELF1, CELSR1, CEP350, CHMP6, CIT, CITED2, CIZ1, CLASP1, COL15A1, COL4A2, COQ8A, CPD,
CREB3L2, CRISP3, CRYBG1, CSNK1G2, CUX1, CYB5R3, DBN1, DDX17, DEGS1, DGCR2, DHDDS, DKK1, DMPK, DNAJA3, DPP4, DSE, DST, DUS1L, DVL1, E2F2, ECPAS, EDRF1, EHBP1, EIF3A, EIF4G1,
EML3, ENAH, ENTPD4, EPB41L3, ERBIN, F5, FAM193A, FAM50A, FBLN1, FBLN2, FBXW12, FRY, FUBP1, GALNT2, GAPDH, GLG1, GNA11, GNAS, GOLGA8A, GSN, HNRNPA3, HSPA1A, IDE, IGF2BP3, IGF2R,
IGHMBP2, IL6R, IRAK1, ITGA6, JAG1, KANK1, KCNK3, KDM5D, KIF2C, KLC1, KLHDC10, KLHL21, KPNB1, KRT18, LAMB1, LGALS3BP, LTBP3, LUC7L3, LYST, MAGEA3, MAGEA6, MAGEB2, MAP3K1, MAP3K5, MAP7,
MARK2, MBOAT7, MEN1, MTA1, MTCL1, MYO6, NACC2, NAPA, NBPF10, NKTR, NOTCH2, NOTCH2NLA, NPIPA1, NUMA1, OSBPL2, OSMR, OTUD3, P3H2, P4HB, PACSIN2, PDE10A, PDGFC, PDZK1IP1, PERP, PGGHG,
PHACTR2, PHIP, PIEZO1, PILRB, PKD1, PKD2, PLCB4, PLPP2, PLXNB2, PNISR, PNN, POR, PPOX, PRP4K, PRRC2B, PRRC2C, PTCH1, RABEP2, RASA4, RBM26, RBM34, REPIN1, RERE, REV3L, RNPEP,
RRS1, RTN3, RUFY1, RXRA, SCAMP4, SEC16A, SERPING1, SETD5, SFRP1, SIK1, SIK3, SIRT3, SLC20A1, SLC24A3, SLC7A1, SMARCC2, SNRNP70, SPEN, SQLE, STC1, STEAP3, STIP1, STK39, TACC2, TAL1,
TAOK3, TBC1D8, TBCD, TBL1X, TBL1XR1, TCERG1, TCF20, TGFA, TGFBI, TGFBR2, TGM2, TGM3, THOC2, TMEM259, TNFRSF21, TPCN1, TRIM28, TRIO, TUFT1, TUG1, TXNIP, TYMP, UBAP2, UBAP2L, UBR4,
UCP2, UPF3A, USP47, USP7, VTCN1, WNK1, YBX3, YY1AP1, ZBTB16, ZBTB18, ZBTB35, ZBTB7A, ZDHHC11, ZMYND8, ZNF512B, ZNF638, ZNF692, ZNF83, ZZEF1
